# SOX2 DEFICIENCY HUMAN GSE42937 CREEDSID GENE 346 DOWN

Organism: Homo sapiens
Source: ChEA3 benchmark signatures
Content: genes that go down after a single transcription factor is knocked out, knocked down or overexpressed (GEO study)

Genes (278):
ACSL5, ADGRB3, ADGRE2, ADRB3, AGMO, AKR1C3, ANKRD50, APOH, ARSF, ART4, ASB15, AWAT1, BCL9, BDKRB1, BDNF, BPIFB6, BRIP1, BTBD8, BTNL2, CALML6, CAPN13, CARD17P, CCL1, CCL26, CD163L1,
CD27, CD300LF, CEACAM5, CHL1, CHORDC1, CNNM1, CP, CSAG1, CST4, CX3CR1, CXCL2, CYP2A7P1, CYP4A11, DBIL5P2, DCAF8L1, DDX4, DEFB105A, DEFB126, DENND2D, DGCR6, DMP1, DSEL, DTX3L, DUSP19, EFHB,
EFL1P1, ELSPBP1, EMCN, ENPEP, EPHX4, EPSTI1, ERC2, ESYT3, FAM209A, FAM24A, FAM86B3P, FATE1, FBXL19-AS1, FNIP2, FST, GABRG3, GALNT9, GBA1LP, GFRAL, GGTLC2, GH1, GIN1, GLIS3, GNG11, GNPDA2,
GOLGA6B, GOLGA8T, GOLPH3L, GPR119, GPRC5C, GPX2, GSTA4, GZMK, HBB, HCFC2, HERC5, HILPDA, HPR, HSD17B3, HSF2, HTR2B, IFIT2, IFIT3, IFNA14, IFNB1, IGBP1P1, IGF1, IGLON5, IL13RA2, IL22RA2,
IL37, IPCEF1, IRS4, ISL1, KCND2, KCNIP4, KCNMA1, KIAA2012, KIF20B, KIF5A, KLRB1, KRT71, KRTAP20-4, KRTAP6-2, LINC00314, LINC01165, LINC01366, LPAL2, LPAR3, LRRN3, MAP7D2, MARCHF1, MARCHF8, MC2R, MC4R,
METTL18, METTL24, MGAT4A, MIR1-1, MIR106A, MIR130A, MIR137HG, MIR144, MIR19B2, MIR218-1, MIR301A, MIR331, MIR519A1, MIR96, MIRLET7C, MMP20, MTLN, MYRFL, NPY4R, NTRK3, OAS1, OPN5, OR10D3, OR10G2, OR10K2,
OR1D5, OR1F2P, OR2AE1, OR2L8, OR2T10, OR4A47, OR51A2, OR51A4, OR52H1, OR52K1, OR6C74, OR6P1, OR8G1, PCDHA10, PCDHA12, PCDHA7, PCDHB15, PCP4, PDE1C, PLA2G10, PLEKHF2, PLEKHH1, PMP2, POLB, PPBP,
PPP1R1C, PRDM1, PRDM9, PRND, PRPH2, PRSS37, PRSS40A, PRSS48, PTX3, RAB17, RAB28, RAB30, RANBP3L, RBM41, REG3A, RFFL, RHCE, RIOX2, RNF103, RNF152, RWDD2A, SAXO6, SCGB2B2, SELENOP, SEMA3D,
SERHL2, SETD4, SETDB1, SLC25A40, SLC35G1, SLC38A4, SLITRK2, SMCP, SMPX, SNORA22, SNORA36A, SNORD115-1, SNORD115-16, SNORD115-17, SNORD115-19, SNORD115-20, SNORD115-22, SNORD115-24, SNORD115-33, SNORD115-36, SNORD115-39, SNORD115-41, SNORD115-43, SNORD115-44, SNORD115-7,
SNORD115-9, SNORD116-20, SNORD116-26, SNORD116-6, SNORD117, SNX31, SPATA9, SPRR2A, SPRR2B, SPRR2E, SUGT1P1, SV2B, SYNPO2, TAFA4, TAS2R16, TBC1D22A-AS1, TBC1D2B, TCL6, THUMPD3-AS1, TIE1, TIGD2, TM2D2, TM4SF5, TMC1, TP53INP1,
TPTE2, TRANK1, TREML4, TRIM48, TRIM5, TUBA3E, UBXN10, UBXN7-AS1, ULBP2, USP17L6P, USP27X-DT, UTS2B, VEGFD, VIPAS39, VWA5B2, WNK3, XCL1, XRCC4, YAE1, ZBTB18, ZDHHC3, ZNF135, ZNF277, ZNF619, ZNF711,
ZNF716, ZNF75D, ZSCAN12
